Organism: Homo sapiens
Source: CM4AI KOLF21J CRISPRi Gene Perturbation Atlas, Harmonizome

Up-regulated genes (278):
PDK4, TMEM225B, LHX1, TNFSF9, RBM5, ZBTB41, EDN3, CCDC62, RIN1, H1-10, PEAR1, RNF207, APOA1, CSNK1A1, ABTB1, PAX5, UNC5D, SERPINA5, DNAAF6, FAM167A, IL17REL, SPAG5, PYY, BRICD5, CCN5,
BOLL, GALR3, DFFA, GPR171, SERPINE1, CYP2C8, MT3, BTNL9, TMEM127, PCDHA3, HCRTR2, CPLX1, RGL4, FAM13B, EDNRB, ASZ1, ADTRP, IFITM10, APOBEC2, ZNF704, SBSN, UBE2E1, WFDC10A, PNOC, SDSL,
CPB2, UEVLD, ITIH6, BGN, TESPA1, CDH9, C2orf78, UGT8, AMER2, TRIM50, ACE, CXorf58, MRC1, HPSE2, TRPV3, RPS6KA3, CENPB, MAPK8, NWD1, YY2, SMOX, CCDC27, CYP2E1, KIFC1, SLC22A1,
ADRA2B, CRLF1, F7, SHC2, KLHL35, TMPRSS15, MISP, TNFSF13, PEX10, CCDC92, DPRX, HS6ST1, APOH, ZNF689, CCDC158, PRAM1, SH3TC2, DCST1, SCARA5, DDA1, HBB, NTF3, RFX7, FBXL7, FAM90A1,
TBX3, ZFHX3, NKX6-1, CFAP107, CDHR4, MINAR1, MROH5, MTMR11, DPH2, GPRC5A, PRCD, RASD1, C16orf54, TRPM5, SLC22A11, TTLL4, SMIM9, CACHD1, GPBAR1, NEUROD2, OR8A1, SATB1, LTF, DLG5, SPATA6L,
GPR20, MMP27, MRGPRX3, LTB4R2, NPIPB15, SLA, SPRR2A, FGF7, CHST5, TAF7L, SLC36A2, CLDN19, SLC39A12, CDYL2, SMKR1, PGLYRP1, PABPC4L, GPR26, SLC40A1, SHISA9, GIP, STKLD1, PRRT1, PPBP, CXCL14,
SPMIP11, FAM151A, RGS11, TSHZ3, SLC25A35, PAQR9, TNFRSF9, NAT16, ACTN3, TRIM68, RTP3, VSTM2A, FRK, PHACTR1, TBX21, KCNA1, SHISA3, CNR2, LAMP5, MINAR2, CAPSL, SLC6A12, NUTM2F, DUOXA1, TEX12,
TBX20, SNTG1, SLC22A7, DGCR6, SLC25A6, GAL3ST2, KLF4, MAGI2, TSPAN19, H2BK1, NOS2, TACSTD2, MSMP, GDF6, CPLX4, ACOT1, P2RY2, SLC6A7, ATP13A4, EPN3, PEX5L, CIMIP2C, FLT3LG, TBC1D5, ATP1A4,
SMYD1, UNC13A, NLGN2, STON1, BLOC1S2, ELOVL3, GLT6D1, ABCA10, CIB3, GAPDHS, BMP2, EOMES, CFP, NT5DC4, GPRC6A, CETP, ELL3, IL1R2, EMILIN1, ZNF98, KCNIP3, HLX, KY, ANP32B, ITGAL,
MST1, BTBD16, SULT2A1, PCDHA5, PTGS2, DCLK1, NMUR1, C17orf100, HHLA2, MEIKIN, DAW1, PTH, OR9H1, EGFLAM, PCDH8, FIMP1, SLC2A9, CBX5, HEPHL1, P2RX3, RBP4, ZC4H2, GPR35, LARGE1, C17orf113,
ECE2, HLA-DOB, PRSS53, TCEA3, TBCC, FHOD1, C10orf67, CD22, TSHZ1, EPS8L2, RIPPLY2, FUBP3, CPB1, PARP10, DCAF12L1, LANCL3, RNF113B, AQP1, PRR29, PADI3, EPHA5, SMC1B, PRSS22, ITIH2, CXCL2,
REEP3, PCDHGB1, CD5

Silenced gene: THAP9
